MYBPC3
Homo sapiens, Enrichr library LINCS L1000 CRISPR KO Consensus Sigs

Set type: genes differentially expressed after knockdown, knockout, mutation or overexpression of the named gene
Resource: https://maayanlab.cloud/sigcom-lincs/#/Download

Up-regulated or higher (246):
ABCA8, ABLIM1, ACTN4, ADAMDEC1, ADAMTS1, ADGRG1, ADGRG6, ADIRF, AGR2, ALCAM, APOD, APOL1, AQP3, ARFGEF1, ARNT2, ATF3, ATP6AP1, ATP9A, AXL, BAG3, BAZ1A, BCAP31, BCL3, BHLHE41, BIRC3,
BLNK, BST2, BTN3A3, C1R, C1S, C3, CA2, CAMK2N1, CASP2, CAST, CAV1, CCL19, CCN2, CCP110, CD40, CD44, CEACAM5, CFB, CFD, CHAC1, CIAPIN1, CLCA4, CLDN1, CLTB, CLU,
COL14A1, CREG1, CSF2RB, CSGALNACT1, CTBP2, CXADR, CXCL1, CXCL10, CXCL11, CXCL13, CXCL5, CXCL8, CXCL9, CYP4B1, DDIT4, DDX21, DEFB1, DEPP1, DHRS9, DIO1, DNAJC1, DNAJC7, DUSP5, DYNC1H1, EDN3,
EEF1A2, EFNA1, EIF5A, EPHB3, ERAP2, FA2H, FGFR2, FKBP4, FNDC3B, FXYD3, GABRE, GALC, GBP1, GBP2, GDF15, GPRC5A, GRB7, GRN, GZMA, HECA, HERC6, HHEX, HIRA, HOXB7, HSP90B1,
HSPA4, HSPA5, HSPH1, IFI27, IFI44L, IFI6, IFIT3, IGFBP2, IL18, IL7R, INSR, IRF1, IRS2, ISG20, JCHAIN, KCNJ2, KDM5A, KLF5, KLF6, KLK10, KLK6, KRT17, KRT6A, KRT6B, KRT7,
KRT81, LAMB3, LAMP1, LAMP3, LAMP5, LAP3, LIPG, LPIN1, LY75, MAFB, MAGEA1, MAGEA11, MAGEA3, MAGEA6, MAGED2, MAN1C1, MAP4K4, MAP7, MCAM, MELK, MGLL, MKNK2, MMP10, MMP3, MMP7,
MMP9, MPHOSPH8, MT1F, MT1G, MUC2, MVP, MX1, MX2, NDRG1, NFIB, NR2F2, NSDHL, NTRK2, NTS, OGT, PALLD, PAPSS2, PARP4, PFDN6, PFKFB3, PGAP3, PLAAT3, PLAC8, PLAU, PLD1,
PLPP2, POU2AF1, PRAME, PSAP, PSAT1, PSMB9, PTGER4, PTK2, PUF60, PXDN, RAPGEF2, RAPGEF5, RARRES1, RGS5, RHOF, RUNX3, S100A14, S100A8, S100P, SCGB1D2, SCGB2A2, SCRIB, SDF2L1, SELE, SELENBP1,
SERPINA1, SERPINB1, SERPINB5, SERPING1, SFRP1, SHC1, SLC12A2, SLC27A2, SLC39A8, SLCO3A1, SOX4, SP110, SPINT2, SQOR, STC1, TACSTD2, TAP1, TAP2, TAX1BP1, TBX3, TCF7, TCIM, TCN1, TFAP2C, TFF1,
TFF3, TGFBI, THBD, TLE1, TLE4, TNFSF10, TP63, TPD52, TPD52L1, TRIB2, TRIB3, TRIM29, TSC22D1, TSPAN8, UBQLN2, USP11, UTP14A, VCP, WLS, ZMYM2, ZNF185

Down-regulated or lower (243):
PSMA2, BCL7B, MFAP5, SAMSN1, RPS5, SF3B5, CNIH1, IGFBP1, MPC2, AP3S1, RRM1, SPTSSA, DSP, TRAPPC3, ZIC1, SIRT3, DTL, FHL1, PMM2, ATP5MF, GLS, SLC25A46, CIT, CTNND1, RTN3,
GNG11, ENC1, ALDH1A2, ABAT, KLF10, PTX3, TRIM13, TMEM126B, MAD2L1, ARPC3, TIMP3, PLBD1, GTF2A2, RRAS2, NDUFA5, CLEC7A, TUBB4B, CMC2, SUMO4, PHTF2, PLOD2, BEX1, HSPA1A, RAG1, KCNB1,
MGAT2, PRKRA, DCK, CCNE2, SNRPB, DLK1, HMGB2, ATP5MG, GINS2, SELENOF, BIRC5, TIMM9, CDK2AP1, ITGB3BP, RBP4, UBL3, TIMM17A, SETMAR, TRAPPC4, CCNG1, UAP1, COL1A2, NDUFB3, LRP1, TSEN2,
SNRPG, MYBL1, DDX3Y, GINS1, ZBTB18, AURKA, NPR3, HAS2, NCKAP1, HDDC2, NSL1, PSMG2, SLC26A2, BAG2, PTN, FKBP3, LYPLA1, METTL18, PHACTR2, NECTIN3, TRMT5, NUSAP1, UQCR10, WASHC3, SCRG1,
PSRC1, IL17RB, RFC4, CKB, COA3, KLHL23, SYT11, NDUFV2, TMT1A, BET1, BANF1, KDM5D, NDUFB1, VPS45, CDKN2C, COPS4, ATP6V1D, BNIP3, HMGN4, EIF1AY, FASTKD3, CENPU, CCNA2, PRELID3B, PEG10,
OXTR, SUMO1, ARL3, SMAGP, STK10, PENK, SUCLG1, ATF1, TYMS, PAK1IP1, RAD51, UBE2N, ATP5PF, MYL12B, NDUFS8, CCDC59, SCG5, LSM1, TXNDC9, THYN1, RGS2, KDELR3, MRPL17, ALOX5, ZNF415,
CD52, HACD1, IMPA2, CNOT7, ATP5PB, RPA3, TMEM38B, CCL20, ITGAE, KIF1A, COL3A1, ZWINT, HAT1, THOC7, CDC42EP3, EMX2, CENPB, GGPS1, SOCS5, GPN3, SV2C, CAPZA2, VDAC3, LRRC40, PPP3CB,
TMED7, RPL26L1, PCNA, ARPP19, POGLUT2, TUBB2A, CYCS, COX7A2, RPS25, NDUFB6, PAPPA2, SAR1B, BUB1B, GNAS, GRSF1, RAB6A, LSM6, RACGAP1, LMO3, PCLAF, DUT, PCP4, ABCC4, TEX30, NNAT,
PNMA2, SMS, ELN, PRDX4, MRPL22, PTGER3, ANXA4, MXRA7, PKM, FAM162A, PTTG1, RAP1A, FAM216A, SLC37A4, SPINK1, SCN3A, RANBP1, KCNK2, MCM6, HMGN2, LOX, RAMP1, PGAM1, POSTN, METTL5,
TUBB2B, HPGD, TENM1, NDUFA6, DLC1, F5, TMEM106C, GHR, PTGIS, POLR2L, RGS10, CDKN3, MED21, KRCC1, RBX1, PYCR1, NACC2, TGFB1
